LJP006 SKBR3 3H-Y-39983-3.33
Homo sapiens, Enrichr library LINCS L1000 Chem Pert

Set type: genes differentially expressed after treatment with a drug or compound
Resource: https://clue.io/

Up-regulated or higher (24):
AREG, CD46, CDC42, CRABP2, CREB1, CXCL1, EPB41L3, ETS2, FBN2, GEM, LDLR, LYN, MAP3K8, MAST2, MECOM, MSMO1, NFKBIA, SELENOP, SPINK2, TMEFF1, TNIP1, USP7, WEE1, ZFP36

Down-regulated or lower (48):
SLC34A2, SULF1, HBB, GYG1, LYZ, TIMP1, KLK10, CRISP3, JCHAIN, LCN2, PLAAT3, SLPI, RBPMS, PSCA, S100P, FAS, NIBAN1, FGFR3, GRB14, TACSTD2, SLC4A4, THBS2, STAR, KLK11, TPD52L1,
LEPROTL1, SCNN1A, DNM1L, LTF, POLR2I, PPFIBP1, ALDH1A3, NNMT, PLAAT4, CCND2, CAV2, YBX3, POSTN, AQP3, PROS1, CRYAB, HOXC6, LIMA1, BHLHE41, GPNMB, GATM, DEPTOR, SORL1
